Organism: Homo sapiens
Source: Harmonizome dataset LINCS L1000 CMAP Signatures of Differentially Expressed Genes for Small Molecules
Set type: small molecule perturbation
Association: gene-small molecule associations by differential expression of gene following small molecule perturbation
Measurement: gene expression by L1000 assay

Increased expression (13):
EPHX1, SERPINH1, CRISP3, PPP1R3C, SELENBP1, PLIN2, HMOX1, HSPA6, MAP7, SQSTM1, BAG3, RNASE1, 1060P11.3

Decreased expression (24):
IL1B, PTGS2, ANXA3, G0S2, F3, ALDH1A3, CXCL14, KRT7, LAMA3, CPS1, CXCL1, FSTL1, NFIB, SORL1, RGS2, KLF5, C3, LAMC2, PLAUR, AREG, LGALS3BP, VIM, GSDME, NFKBIA

Set: BRD-A09984573_CD 01333_PC3_6.0_h_10.0_um
